# LJP008 HEPG2 24H-PFI-1-0.37

Organism: Homo sapiens
Source: Enrichr library LINCS L1000 Chem Pert
Set type: genes differentially expressed after treatment with a drug or compound
Resource: https://clue.io/

Up-regulated or higher (37):
AKAP12, AKR7A2, AKR7A3, ANO10, CADM1, CCNL2, CIRBP, COL11A1, COX7A1, CRIP1, CRISPLD2, CSRP2, CTBP1, CYBA, DMTF1, DUSP1, DUSP10, ENO1, GATD3, GNG11, GOLGA8A, LUM, MYRF, NEAT1, PFKL,
PROM1, PTCH1, RCAN1, RUNX1T1, SCGB2A2, SCUBE2, SLC25A14, TFF3, TMEM97, TOX3, VDAC1, XIST

Down-regulated or lower (51):
- SERPINE2 (serpin family E member 2)
- TNFSF10 (TNF superfamily member 10)
- SPARC (secreted protein acidic and cysteine rich)
- MPZL2 (myelin protein zero like 2)
- HOPX (HOP homeobox)
- CALHM2 (calcium homeostasis modulator family member 2)
- FGFBP1 (fibroblast growth factor binding protein 1)
- SERPINF1 (serpin family F member 1)
- HMGCS1 (3-hydroxy-3-methylglutaryl-CoA synthase 1)
- DLK1 (delta like non-canonical Notch ligand 1)
- CSTA (cystatin A)
- PEG3 (paternally expressed 3)
- FXYD3 (FXYD domain containing ion transport regulator 3)
- MSMB (microseminoprotein beta)
- KRT5 (keratin 5)
- GLUL (glutamate-ammonia ligase)
- NR1H2 (nuclear receptor subfamily 1 group H member 2)
- MAOA (monoamine oxidase A)
- FNBP1 (formin binding protein 1)
- SPP1 (secreted phosphoprotein 1)
- SLC27A2 (solute carrier family 27 member 2)
- AQP3 (aquaporin 3 (Gill blood group))
- SVIL (supervillin)
- IFITM1 (interferon induced transmembrane protein 1)
- SLC15A2 (solute carrier family 15 member 2)
- OLFML2A (olfactomedin like 2A)
- SPINK2 (serine peptidase inhibitor Kazal type 2)
- SELENOP (selenoprotein P)
- JAG1 (jagged canonical Notch ligand 1)
- PELI1 (pellino E3 ubiquitin protein ligase 1)
- KRT14 (keratin 14)
- ANXA1 (annexin A1)
- STAR (steroidogenic acute regulatory protein)
- HSPA8 (heat shock protein family A (Hsp70) member 8)
- LPL (lipoprotein lipase)
- S100A4 (S100 calcium binding protein A4)
- TGFA (transforming growth factor alpha)
- WT1 (WT1 transcription factor)
- KRT6A (keratin 6A)
- MEIS1 (Meis homeobox 1)
- IGFBP6 (insulin like growth factor binding protein 6)
- LPAR2 (lysophosphatidic acid receptor 2)
- RGS5 (regulator of G protein signaling 5)
- PLAC8 (placenta associated 8)
- ST6GAL1 (ST6 beta-galactoside alpha-2,6-sialyltransferase 1)
- MSLN (mesothelin)
- TTN (titin)
- SCD (stearoyl-CoA desaturase)
- ZBED2 (zinc finger BED-type containing 2)
- ABAT (4-aminobutyrate aminotransferase)
- SHC1 (SHC adaptor protein 1)
